Organism: Homo sapiens
Source: Harmonizome dataset CM4AI KOLF21J CRISPRi Gene Perturbation Atlas
Set type: gene perturbation
Association: gene-gene perturbation associations by differential expression of gene A following perturbation of gene B
Measurement: gene expression by RNA-seq

Increased expression (216):
RBP4 WDR93 OPRM1 ADAM21 PCDHA13 B3GNT8 RMDN1 PKHD1L1 PGA5 MSLN TUBB1 AGXT2 ZBBX PAX6 DLK1 SFTPD KCNA3 ASPA MFSD6L ZNF99 RASA4 ADCY4 PCDHB13 PRR22 LOC114841035
UCP3 NPPB OR2J2 UCN ZNF503 PRELP FOXA2 HORMAD1 NCF1 SERPINA10 MRPL53 CCL5 SDR9C7 WT1 SPDYE4 BMP8B P2RX3 MUC22 OR5V1 MEIKIN KHDC3L SULT6B1 PTGER1 CA7 PAX7
UBE2U SLC23A3 GIMAP2 GPR20 GPR26 TCP11 SSTR5 GFAP TAS2R13 ASB15 DRC5 H2BC3 ELOA2 RTL9 SMIM36 ELFN2 LTB4R2 CCER2 ADGRG3 FRG2C TERB1 CATSPERZ CFAP144 CIMIP7 SMIM32
ANKRD42-DT PNMA8C LOC124906010 AKAIN1 ACP4 GSTT4 C9orf43 SLC2A5 MAG EDAR NXPE1 CLDN2 H2BW2 DMP1 ACTL8 CES3 NTRK1 IL31RA NR1I3 TMPRSS4 VSIG8 SNUPN RNF183 DLK2 SOAT2
ASIC3 OVOL3 CYP3A4 STKLD1 TTBK1 THTPA C11orf91 CYP2C18 CXCR5 CTAGE4 SCML4 TIGD3 GML TRADD GSTT2B ADGRA1 PCDHGB1 TMEM132E KCNK3 BRDT CNTF GTSE1 OXGR1 ZBP1 CST4
AKNAD1 MAB21L1 ADGRD1 SOSTDC1 UBXN10 ANAPC2 LMAN1L FKBP1C SLC17A6 GJC2 CCDC170 INSM1 PRSS38 ITGA8 SSC5D GRIN3A THBD SIAH3 ZFP92 FSHR C8G HTR1B CFP DMBT1 KCNJ10
HIGD1C MRGPRX2 AREG IRX1 MROH2A THEM5 PTCRA TICAM1 GALNT5 IL33 CGA TGM5 FUT6 STMND1 TGM2 LAMP5 CD177 CSNK2A3 ONECUT3 RORC IL18R1 KRT15 NWD2 TMIGD3 PRR15L
CLCF1 EVC2 RPAP2 CD81 MBNL1 HAUS8 ABLIM1 COCH DNAJC30 UCHL3 ARMC5 HCFC1R1 NELFCD RTN3 SETD3 TUNAR OAT IKZF2 CABIN1 KARS1 PDIA6 ITM2C NCK1 LMBRD1 MRPS16
ABI2 ZNF518A GLT8D1 SNRPB TOP3B RPGR RAB40C FIBP SNX25 APEX1 SRPK1 NUP88 ERRFI1 LACTB PARS2 EIF2B1

Decreased expression (85):
TRMT10A, CACNG2, PSORS1C2, ACSL5, FAM178B, SLC45A4, ICAM1, ACRBP, LOC107986837, OXT, ELAC1, TRPM2, SACK1A, ABI3BP, SERPINE1, GUCY2F, FXYD2, SYNGR3, IL17B, CD101, CAB39L, FMO3, INPP1, PTH1R, ANKRD53,
PTPN22, CFAP119, SIPA1L1, CHI3L2, RRH, HCK, C19orf73, JSRP1, VEGFD, BET1, FRAS1, CDKL2, SH3BP4, UBE3D, CD44, EFHD1, GYS1, TMEM253, RNASE4, DDX1, AGAP5, ATP6V0E2, BARX1, ZNF630, CLMB,
SOX12, PTTG1IP, YBX2, MXD4, NCOR2, LMAN1, COL8A2, SMCO2, ADAMTSL4, HPSE2, ADO, NEU3, ADCY7, RRAS2, DYRK3, TMEM260, IL7, PLEKHH2, SRRM5, AGBL1, NR6A1, MSRA, C1orf202, LAG3, SRPK2,
PPP2R2C, OSCAR, BCAN, DEMA1, CIP2A, RYR1, TBL1XR1, LOXL3, ZC2HC1C, CREB1

Set: DZIP3
DAZ interacting zinc finger protein 3.  (NCBI Entrez Gene Database, 9666)
